Organism: Homo sapiens
Source: Harmonizome dataset CM4AI KOLF21J CRISPRi Gene Perturbation Atlas
Set type: gene perturbation
Association: gene-gene perturbation associations by differential expression of gene A following perturbation of gene B
Measurement: gene expression by RNA-seq

Increased expression (204):
SMIM43 LHX2 NT5C1B FAM187B PRRX1 IL31RA COLEC10 XKR3 DLL4 RGPD3 LPA WFDC8 ZC2HC1B GRIN1 H4C14 SPEM1 ARR3 POF1B C9orf152 PRDM7 FABP12 ARL8A SLC28A3 TMEM71 LRRC10B
LRRC73 LGSN MAGIX SPINK13 TMIGD1 ISLR2 FAM81B CYP2C9 SMPX RNASE9 NR4A3 TTR ABCA6 SPACA5 CYP7A1 ZAP70 OR52E4 LGALS2 PTGS2 TAS1R1 C3orf80 SCG2 ZSCAN5B SLC6A2 MAG
FOXL1 SRSF8 ARHGDIA HBA2 OR2A1 FEZ2 RHOXF2 PCDHB10 OR7C1 CLDN9 ADHFE1 TMEM176A C1orf146 OOSP1 SASH3 SLC39A2 TCAF2 PTH2 GJB4 C1QTNF8 AFM KLRF1 SSTR1 ELOVL3 SLC22A25
DNASE1L2 FCER2 MAGEB1 NPY2R CHRNA1 ASTL C20orf144 PLA1A THBD AKR1C8 DNTT IFITM5 WNT7A PKDREJ HAVCR1 UGT2B17 SEPTIN12 H2AC1 ACP4 PTPN20 SFTA2 PPP1R27 SMIM45 C20orf204 IL26
PLA2G2C POU4F1 CLEC1B CSF1R TMEM238L RGS4 OTOP3 CRHBP CFB PTGIR CPSF4L VXN DEFB118 DNAJC22 KMO FAM25G C5AR2 SP100 ST6GALNAC2 TYROBP LRRC74B ITPKA TMEM156 ALLC A1CF
SLX1B YIPF7 PADI3 CRYBB3 CCDC187 UBQLNL CLDN34 EXTL2 EDN2 DIPK2B RTL9 CCN6 LRCOL1 ERVW-1 OR10H5 DMTN SLC25A53 CDCA4 C11orf86 WDR76 GPS1 TUT1 SLCO1B1 TINCR RUBCN
ADAM15 TUBA3D PRSS21 AGK TMEM200A COPB1 CHRNG FMO2 TDRD6 COL4A6 TMTC1 ALG5 RGMA DTNA ECH1 HSD17B10 LRRC32 LEPROTL1 KIAA1586 RPL37A RAC2 NUDCD2 PARP14 PGCKA1 NANS
PLOD1 MIX23 DCK NDUFB1 THBS4 GCFC2 ARL14EP EBPL HAUS7 SPATA20 ESRP2 SEC22B MAMDC2 DLC1 CASP9 MEDAG RHEBL1 ZNF223 PVALB ABCB7 F8A1 TMC2 NRK LAPTM4A ZBTB35
HOMER1 RSPH9 RNF220 UNC5CL

Decreased expression (87):
- RNASEL (ribonuclease L)
- SCT (secretin)
- VSTM4 (V-set and transmembrane domain containing 4)
- C11orf96 (chromosome 11 open reading frame 96)
- DIO1 (iodothyronine deiodinase 1)
- TRAM1L1 (translocation associated membrane protein 1 like 1)
- SLC22A14 (solute carrier family 22 member 14)
- ZNF843 (zinc finger protein 843)
- C1orf202 (chromosome 1 open reading frame 202)
- PTPN23 (protein tyrosine phosphatase non-receptor type 23)
- SLC7A14 (solute carrier family 7 member 14)
- DYNC1LI2 (dynein cytoplasmic 1 light intermediate chain 2)
- ALKAL1 (ALK and LTK ligand 1)
- PIGB (phosphatidylinositol glycan anchor biosynthesis class B)
- RBM26 (RNA binding motif protein 26)
- RAPGEFL1 (Rap guanine nucleotide exchange factor like 1)
- PRCD (photoreceptor disc component)
- CDK5RAP2 (CDK5 regulatory subunit associated protein 2)
- LDHC (lactate dehydrogenase C)
- ASPA (aspartoacylase)
- CCDC9B (coiled-coil domain containing 9B)
- C1orf141 (chromosome 1 open reading frame 141)
- GADL1 (GAD like acidic amino acid decarboxylase 1)
- THRSP (thyroid hormone responsive)
- ADGB (androglobin)
- DDC (dopa decarboxylase)
- IZUMO4 (IZUMO family member 4)
- GJB5 (gap junction protein beta 5)
- PKHD1L1 (PKHD1 like 1)
- WFDC1 (WAP four-disulfide core domain 1)
- HPX (hemopexin)
- PCDHGA3 (protocadherin gamma subfamily A, 3)
- GRIN3B (glutamate ionotropic receptor NMDA type subunit 3B)
- EPPK1 (epiplakin 1)
- LNPK (lunapark, ER junction formation factor)
- ASF1A (anti-silencing function 1A histone chaperone)
- HSD17B8 (hydroxysteroid 17-beta dehydrogenase 8)
- TFPI (tissue factor pathway inhibitor)
- CHAD (chondroadherin)
- TRIP4 (thyroid hormone receptor interactor 4)
- ANGPTL4 (angiopoietin like 4)
- KLK8 (kallikrein related peptidase 8)
- SPATC1 (spermatogenesis and centriole associated 1)
- ADAMTS13 (ADAM metallopeptidase with thrombospondin type 1 motif 13)
- METTL2A (methyltransferase 2A, tRNA N3-cytidine)
- ISG20 (interferon stimulated exonuclease gene 20)
- NFRKB (nuclear factor related to kappaB binding protein)
- TSPAN15 (tetraspanin 15)
- GARIN5A (golgi associated RAB2 interactor 5A)
- FAR2 (fatty acyl-CoA reductase 2)
- CCDC172 (coiled-coil domain containing 172)
- RBM25 (RNA binding motif protein 25)
- STN1 (STN1 subunit of CST complex)
- YRDC (yrdC N6-threonylcarbamoyltransferase domain containing)
- FBXO16 (F-box protein 16)
- ZNF266 (zinc finger protein 266)
- MTFMT (mitochondrial methionyl-tRNA formyltransferase)
- FAM78A (family with sequence similarity 78 member A)
- ZNF317 (zinc finger protein 317)
- QRSL1 (glutaminyl-tRNA amidotransferase subunit QRSL1)
- ZNRF3 (zinc and ring finger 3)
- AMMECR1L (AMMECR1 like)
- BIRC5 (baculoviral IAP repeat containing 5)
- ITPR2 (inositol 1,4,5-trisphosphate receptor type 2)
- IGSF23 (immunoglobulin superfamily member 23)
- CTSO (cathepsin O)
- ACAN (aggrecan)
- CYP2A13 (cytochrome P450 family 2 subfamily A member 13)
- FANCD2 (FA complementation group D2)
- TMEM128 (transmembrane protein 128)
- IGF2R (insulin like growth factor 2 receptor)
- TBC1D9 (TBC1 domain family member 9)
- SPTSSA (serine palmitoyltransferase small subunit A)
- SYCE3 (synaptonemal complex central element protein 3)
- FAM209B (family with sequence similarity 209 member B)
- ACTL6A (actin like 6A)
- CNTN2 (contactin 2)
- ZNF575 (zinc finger protein 575)
- SLC9A2 (solute carrier family 9 member A2)
- PIK3CD (phosphatidylinositol-4,5-bisphosphate 3-kinase catalytic subunit delta)
- JPH2 (junctophilin 2)
- TRPC3 (transient receptor potential cation channel subfamily C member 3)
- TMEM106C (transmembrane protein 106C)
- PUSL1 (pseudouridine synthase like 1)
- CCDC136 (coiled-coil domain containing 136)
- NSL1 (NSL1 component of MIS12 kinetochore complex)
- SUMF1 (sulfatase modifying factor 1)

Set: CRX
cone-rod homeobox. The protein encoded by this gene is a photoreceptor-specific transcription factor which plays a role in the differentiation of photoreceptor cells. This homeodomain protein is necessary for the maintenance of normal cone and rod function. Mutations in this gene are associated with photoreceptor degeneration, Leber congenital amaurosis type III and the autosomal dominant cone-rod dystrophy 2. Several alternatively spliced transcript variants of this gene have been described, but the full-length nature of some variants has not been determined. [provided by RefSeq, Jul 2008] (NCBI Entrez Gene Database, 1406)
